Organism: Rattus norvegicus
Source: Enrichr library DrugMatrix
Set type: genes differentially expressed in rat or human cells and tissues after a compound
Resource: https://ntp.niehs.nih.gov/drugmatrix/

Up-regulated or higher (279):
Canx, Cdv3l1, Hao2, Mvk, Abcb11, Hadhb, Dhrs3, Tmed2, Cyp2c11, Cyp3a23-3a1, Ugp2, Rapgef4, Klkb1, Psmb7, Tst, Fabp1, Rhoa, Dars1, Ciapin1, Amacr, Bach1, Dnaja2, Degs1, Asgr1, Kdelr1,
Ptpn21, Ibsp, Atp5mc2, Hsd17b2, Hibadh, Slc2a2, Rps17, Ehhadh, Selenbp1, Upb1, Rpl10, Ccdc86, Hmga2, Gnpnat1, Stard10, Tsc22d1, Sar1b, Herpud1, Usp33, Nedd4l, Enpp2, Apoe, Bet1, Smad5, Apcs,
Gjb1, Cebpa, Mgat2, Coa5, Pon1, Emc3, Prph, Eef2, Ctsc, Hsd17b12, Nlgn2, Srm, Napa, Tmem205, Nop9, Cd302, Dpp4, Scarb1, Sult1e1, Dpyd, Cyp4f6, Uox, Rpl39, Sds, Cyp51,
UGT1A6, Nsdhl, Pgrmc1, Mtarc2, Ankrd46, Urah, Hmgcr, Arg1, Fgb, Pah, Alas1, Mat1a, Acaa2, Slco1a1, Fbp1, Sert1, Asgr2, Dohh, Hmgcs1, Hacl1, Itih4, Npm1, Mgst1, Akr1d1, Psmc2,
Inhbe, Arl2bp, Ivns1abp, Myh9, Map2k1, Jade1, Ak3, Cpt1a, Cfap20, Sypl1, SULT1C1, Sult2a1, Glod5, Eif4a1, Pbld1, Cyp7a1, Fmo3, Bri3, Rbis, Kmt2b, Prkd3, Sec23b, Psmc1, Cpt2, Prdx1,
Klf15, Fndc3b, Stau1, Hp, Furin, Mvd, Rad23b, Otc, Msmo1, Cp, Cavin3, Csad, Commd5, Akr1c14, Hspa8, Rbp1, Serpina3m, Rnf139, Minpp1, Dhtkd1, Popdc2, Sorbs1, Pole4, Atp6ap2, Plg,
Psme2, Slc27a2, Idi1, Cldn3, Retreg1, Ephx1, Uso1, Hprt1, Azgp1, Itih3, Cyp2a2, Abca8a, Glyatl2, Top1, Cib2, Nit2, Lamp2, Echs1, Wbp2, Rida, Rbm10, Gne, Il6r, Pfkfb1, Cand1,
Tmem223, Fbxo9, Tns1, Gnai3, Cdo1, Pef1, Fasn, Rcl1, Dgat2, Aox1, Pigu, Cyp2e1, Uqcrc2, Copb2, Fcgrt, Eif2s1, Maob, Sephs2, Arl1, Ugt2b15, Acsl1, Ephx2, Cyb5a, Ttn, Amfr,
Hspa5, Stbd1, Tmbim6, Nme1, Tsku, Baat, Txndc15, Gdi2, Ldha, Tat, RGD1565157, Abcc2, Gck, Klf9, Plcg1, Perp, Cyp3a18, Slc37a4, Cmbl, Rab29, Nr1i2, Grhpr, Hadh, Marchf6, Gamt,
Ahcy, Hspb8, Rnase4, Kdelr2, Akr1a1, Ltap1, Apoc1, C5l1, Pxmp4, Psmd5, Nifk, Ppa1, Aifm1, Slc38a3, Selenof, Cyp1a2, Mtss1, Stap2, Sccpdh, Mpc1, Acads, Pecr, Slc25a10, Eif2s2, Tmed9,
Sparc, Rps20, Pgap6, Sc5d, F5, Fabp7, Sdc2, Slc66a2, Araf, Suclg1, Cbr4, Sub1, Polg2, Pcbp1, Alcam, Pfdn5, Nudt4, Ndufa3, Nfe2l2, Acadl, Rmdn3, Zfp354a, Gckr, Serpind1, Serp1,
Pawr, Slc10a1, Manf, Fetub

Down-regulated or lower (321):
Aadac Abcb6 Abtb2 Acadm Acadvl Acat1 Acly Acox2 Acp2 Acsl3 Adamts1 Adh1c Adi1 Adipor2 Adora3 Adtrp Aif1 Akap4 Alb Aldh3a2 Ang Ankrd13c Anpep Apoa1 Apoa2
Apoa5 Arhgef19 As3mt Atp5f1a Atp5f1c Atp5f1d Atp5mc1 Atp5mc3 Atp5mf Atp5pb Atp5po Avpr1a Babam2 Bcap31 Bckdhb Bkgd Bmal1 C13h1orf115 C18h18orf32 C1qa C1qb C1qc C2 C3 C4bpb
C5h1orf210 C9 Ca3 Carhsp1 Ccl6 Cd14 Cd74 Cdc42 Cdc50a Cdh1 Cdh17 Chchd3 Chka Cideb Cisd3 Clk4 Clpx Clu Cnppd1 Col18a1 Comt Cops9 Cox14 Cox7b Crot
Cth Ctla2a Ctss Cxcl1 Cxxc5 Cycs Cyp2c22 Cyp2c6 Cyp2f4 Dab2ip Dcxr Ddc Depp1 Dlc1 Dnaaf9 Dnajc15 Dnpep Dpys Dusp11 Eef1b2 Ei24 Eif5 Emc10 Enpp3 Etfb
Fahd2a Fam162a Fcna Fem1b Fgf9 Fh Ftcd G3bp2 G6pc1 Gadd45gip1 Gars1 Gbe1 Gc Gchfr Gldc Gls2 Gnmt Grpel1 Gsta2 Gstm1 Gsta3 Gstp1 Gstt3 Gucy1b2 Haao Havcr1
Hebp1 Hnrnpm Hrg Hsd17b6 HSD3B Hspe1 Icam1 Immt Inmt Insig2 Irf2bpl Irf7 Isca2 Ivd Kank1 Kynu Lage3 Lamtor1 Ldhal1 Lhpp Lias Lman1 LOC100910973 LOC120101643 LOC302085
LOC690768 Lrp11 Man1a1 Map2k5 Mbl1 Mdh1 Mdh2 Mif Mrfap1 Mrpl16 Mrpl21 Mrpl28 Mrpl30 Mrpl41 Mrpl42 Mrps11 Mrps12 Mrps23 Mrps25 Mrps7 Mtarc1 Mtch2 Mxd4 Ndufa10l1 Ndufa5
Ndufb10 Ndufb11 Ndufb5 Ndufb8 Ndufs2 Ndufs7 Nedd8 Nipsnap1 Nomo1 Notch2 Nptxr Nqo1 Nrep Nsmaf Nt5e Oaf Oas1k Orm1 Osgin1 P4hb Park7 Parp16 Pccb Pck1 Pdia5
Pemt Pfdn1 Pgam1 Pgap2 Pgk1 Phb2 Phlda3 Phpt1 Pkdcc Plac8 Plbd1 Pmvk Pnpt1 Pnrc1 Polr2f Pop5 Ppp1ca Ppp1r3c Prdx2 Prelid1 Prodh1 Prodh2 Psma4 Psma6 Psmb10
Psmb4 Psmb9 Psmc5 Psme1 Ptcd3 Pts Pttg1ip Pxmp2 Rab17 Rab38 Rab5if Ran Rarres2 Rcbtb2 Reep6 Rfc1 RGD1309362 RGD1564906 Rnaset2 Rnf8 Rpl12 Rpl23 Rpl29 Rpl32 Rpl35a
Rps11 Rps19 Rps3a Rps6 RT1-Da RT1-DMb S100a16 Samm50 Scp2 Scrn2 Sdf4 Selenop Selenow Serbp1 Serpina10 Serpina3c Serpina3n Slc19a2 Slc22a18 Slc22a7 Slc25a30 Slc34a2 Slc39a4 Slc39a8 Snw1
Snx3 Sod2 Spcs3 Spp2 Srd5a1 Ssna1 Ssx2ip St3gal6 Stmn1 Stx5 Sult1a1 Sumo3 Tacr1 Tarbp2 Tbca Tcea3 Tent2 Tgoln2 Thada Timm13 Timm23 Timm8a1 Tmed10 Tmem176a Tmem254
Tmem256 Tmem50a Tpt1 Tram1 Ttc13 Tubb4b Tubb5 Txn1 Txnip Tyrobp Ube2l6 Uqcrh Urod Use1 Usp18 Vdac3 Wfdc2 Yipf1 Zfand6 Zfp36l1

Gene list: Capsaicin-35 mg/kg in CMC-Rat-Liver-1d
